# LJP006 MCF7 24H-torin-1-0.12

Organism: Homo sapiens
Source: Enrichr library LINCS L1000 Chem Pert
Set type: genes differentially expressed after treatment with a drug or compound
Resource: https://clue.io/

Up-regulated or higher (76):
TBC1D9, ANKRA2, NR1D2, DHRS3, PABPC4, KIZ, GLUL, SH3BGRL, TNFAIP2, LTA4H, NSA2, BHLHE41, CCNG2, HSD17B11, HMOX1, IGF1R, HES1, BNIP3L, CP, PILRB, MXI1, EIF4B, RPL22, MARCKS, OPHN1,
PNRC1, ST6GALNAC2, TBX3, ERBB3, SPATA20, ZNF91, IMPDH2, RPS14P3, RPS11, RHOBTB3, ARHGEF12, QARS, EIF3F, SORL1, ZNF277, NEAT1, NUPR1, SMAD3, EGR1, GRN, HBP1, CLEC2B, ACKR3, CAMK2N1, EIF3E,
MYC, IFI16, NR3C1, SNHG32, HP, CAMLG, SLC38A1, MARCHF6, LXN, RPL15, LETMD1, ZBTB10, EVL, ECHDC2, AMIGO2, TSC22D3, GPNMB, PAN2, MAP2K5, ATP9A, FBN2, CDK5RAP3, NOP53, TPP1, NCOA2,
MTUS1

Down-regulated or lower (54):
- TUBA4A (tubulin alpha 4a)
- ACLY (ATP citrate lyase)
- CXCL2 (C-X-C motif chemokine ligand 2)
- CDC25A (cell division cycle 25A)
- GAL (galanin and GMAP prepropeptide)
- STRA13
- TCL1A (TCL1 family AKT coactivator A)
- ENO1 (enolase 1)
- HSPB8 (heat shock protein family B (small) member 8)
- RRM2 (ribonucleotide reductase regulatory subunit M2)
- ATP1B3 (ATPase Na+/K+ transporting subunit beta 3)
- LRRC59 (leucine rich repeat containing 59)
- MELK (maternal embryonic leucine zipper kinase)
- NLRP2 (NLR family pyrin domain containing 2)
- DTL (denticleless E3 ubiquitin protein ligase adapter)
- MKI67 (marker of proliferation Ki-67)
- SLC7A5 (solute carrier family 7 member 5)
- UBE2S (ubiquitin conjugating enzyme E2 S)
- TUBG1 (tubulin gamma 1)
- UCHL1 (ubiquitin C-terminal hydrolase L1)
- CDK2 (cyclin dependent kinase 2)
- FABP7 (fatty acid binding protein 7)
- STK17A (serine/threonine kinase 17a)
- JPT1 (Jupiter microtubule associated homolog 1)
- TFRC (transferrin receptor)
- TUBB6 (tubulin beta 6 class V)
- PNP (purine nucleoside phosphorylase)
- MYBL2 (MYB proto-oncogene like 2)
- ODC1 (ornithine decarboxylase 1)
- TMEM47 (transmembrane protein 47)
- CKS1B (CDC28 protein kinase regulatory subunit 1B)
- GINS1 (GINS complex subunit 1)
- CDC6 (cell division cycle 6)
- POLR3K (RNA polymerase III subunit K)
- DCTPP1 (dCTP pyrophosphatase 1)
- SFN (stratifin)
- ENDOD1 (endonuclease domain containing 1)
- SYNGR2 (synaptogyrin 2)
- ACOT7 (acyl-CoA thioesterase 7)
- FEN1 (flap structure-specific endonuclease 1)
- THAP11 (THAP domain containing 11)
- FADS1 (fatty acid desaturase 1)
- KLHL21 (kelch like family member 21)
- ATAD2 (ATPase family AAA domain containing 2)
- FASN (fatty acid synthase)
- CD320 (CD320 molecule)
- HSPA8 (heat shock protein family A (Hsp70) member 8)
- RFC2 (replication factor C subunit 2)
- TK1 (thymidine kinase 1)
- MCM10 (minichromosome maintenance 10 replication initiation factor)
- VAMP8 (vesicle associated membrane protein 8)
- S100A7 (S100 calcium binding protein A7)
- SKP2 (S-phase kinase associated protein 2)
- EBP (EBP cholestenol delta-isomerase)
